# CRCGN015_HEPG2_48H:C23

Organism: Homo sapiens
Source: Harmonizome dataset Carcinogenome Chemical Perturbation Carcinogenicity Signatures
Set type: small molecule perturbation
Association: gene-small molecule perturbation associations by differential expression of gene following small molecule perturbation
Measurement: gene expression by L1000 assay

vorinostat 3.33 um perturbation at 48 h in HEPG2 (Carcinogenome)

Increased expression (1000):
UBE2L6, RRAS, PFKM, TYW2, HCFC1R1, INTS3, NXPH4, LDHB, TNNT1, LDOC1, MSI1, CD9, NFKBIL1, NME7, TIPARP, NIT1, WNT6, DUSP4, H2BC12, CXCL2, ICAM5, LRRC49, CYP17A1, EID1, POLD4,
FOS, GPR137B, IFI6, BZW2, RUSC2, PRSS23, HPSE, EGF, CRIP2, PLA2G15, PRKAR2B, NGF, TUBA4A, ITGA5, BAMBI, RTL8A, PRAMEF13, CACNB3, DOC2A, PDE6D, KIAA0319, ARL4C, TIMP2, KLK1, DUSP11,
IFIT1, SARM1, ANKRD46, CDC50B, GTF2B, ASIC4, IFI27, IPO13, NFATC4, BRME1, CRELD2, CCRL2, SCPEP1, CAMK1D, ARHGAP22, CRYBA2, CABP1, FFAR3, MNAT1, TNFSF9, IFT27, GALNT8, GP9, MBD1, PLEKHG3,
INTS8, ZDHHC13, RAB13, PLS1, KIF5C, SUSD4, SRI, TRMT1L, CTBP2, SLITRK2, IL1B, HSPA2, PIK3CA, EPN2, HYI, ZBTB22, THEMIS2, CALHM2, PRSS50, BCKDK, PRDM12, TM6SF1, ZNF467, DLL3, THBS3,
SPI1, PITX3, HERC6, PPIL6, HPCAL4, PTPRN, MMP24OS, MLLT11, NR5A1, GUCY1A2, OR3A3, SH3BP5, DPF1, FAM90A1, CRYBA4, APBB1, CRYBB1, PRKCG, RAB43, LOC102723713, ROBO3, ENTREP2, ARPIN-AP3S2, CAPN9, SCN3A,
GIPR, GBA1, NHERF2, CLBA1, PDZD7, HTR6, MBOAT7, RASL10A, TCEAL2, FZD2, FBXL7, HLA-DMA, GPR132, CBR1, DUSP28, PIK3R5, PRSS3, TNFAIP8L2-SCNM1, FOLR3, BARX1, ADGRL1, OAZ2, EFNB1, SLC50A1, PCBP3,
ATRNL1, TBXA2R, IAPP, SPAG4, CLUL1, KRT32, MRNIP, SATB1, RNF25, MOSPD3, DNALI1, QPCT, KIF1A, NPFFR1, H2BC21, NTSR1, CAVIN3, C1QL1, SPATA7, SLC15A3, EIF3H, FSD1, PIP5K1C, TRIM3, RASAL1,
NEK11, TERT, RPL39L, KIAA1614, SPTBN5, SLC12A1, EML3, WDR7, FMNL3, SUPV3L1, SLC22A17, RUFY1, DOC2B, HSFX2, CA7, MC4R, APOL5, PIAS3, DIPK1A, ZNF706, KCNS3, PRRG3, FUT1, EPS8L1, HDAC9,
KIFC3, JCAD, CACNA1C, GMPR, NALF1, CSDC2, DNAI4, NXF3, PPP1R13B, ZNG1A, PTMS, SLC7A4, PSORS1C1, HSF4, CELA2B, COPS6, H1-2, IQSEC2, CXXC4, SLCO3A1, ARMCX4, NOL3, TRAPPC6A, EHD2, PTAFR,
LPCAT4, AGPAT4, SV2A, APOBR, GRAMD1C, FAM246A, PRDM8, B4GALT7, OPRD1, PMVK, TSPO, SYP, TAGLN3, ETV2, ARMCX5-GPRASP2, VAC14, PCLO, TCEAL9, PROCR, UNC13A, TRHDE, ELAVL4, ELOB, MAPKBP1, RASA4,
TSPAN12, INSL5, CACNG2, OPN1MW3, RIMBP2, DDX41, CTAG2, CHRNG, CELA3B, KCNB1, CMAS, CCDC198, ST7L, RNASE12, PRSS16, LIN7B, AMIGO2, SSTR3, ALLC, DYRK4, HDGFL3, SCAMP5, CDK5R2, SKIC2, H2BC9,
FAAP20, DZANK1, FOXO4, MLF1, NOTCH1, UMOD, GSTT2B, PPARD, UCHL1, GHRH, AOC1, NPY4R2, AJAP1, H2BC5, RGS2, CREBL2, DAGLA, EFHC1, TPBG, DTX3, EMX1, KCNN3, TRPM2, RAPGEF4, GNG11,
LGMN, SH2B3, LIMD2, KLF2, PDGFB, UGT1A8, TCN2, KCNJ5, CUEDC1, EHD4, SERPINB2, GHR, HAND2, SIM1, AMPD1, CCDC92, ANKRD37, RGS14, ATOH1, EXOC6B, MMP2, IFIT3, SSBP2, TUSC3, IL1RAPL1,
ZBED8, CXCR4, KCTD17, TMEM40, CAND2, BTBD8, NTRK1, INS, PAX2, IL25, WDR47, TMEM35A, DNAJC17, TAS2R1, DSE, UBE2Q1, CHST4, FKBPL, MUC2, SCN3B, CD22, GPR162, LTC4S, TRIM13, ZNF34,
PTPRT, SLC35C1, EPHB1, TRIM6-TRIM34, NRGN, DUSP6, PTGIR, TUFT1, CDK5, KCNJ1, H2BC17, ETFDH, REM1, ROM1, CRMP1, CRYGA, MAPK11, FPR3, PTGER2, CSRNP2, CEP15, NXPH3, SYT1, RAP1B, ASIC3,
PTPRE, DYRK1B, DRD4, FPGT, CDADC1, B3GALT5, REC8, PLPP2, GPR161, TSC22D3, CYP11B2, FAT1, FXYD7, CHMP5, UPK1A, AIPL1, PTGS1, SLC2A4, CRHBP, SORCS3, DNAAF11, DGKB, TREM2, TSNAXIP1, DAB2,
PGM5, S1PR5, KCND1, TCF15, ACOT8, APBB3, PPOX, IFT140, BSCL2, MOGAT3, DNAI7, HSD3B2, THY1, NME5, PCDH12, SST, ZC4H2, TSG101, EML1, WLS, ADCYAP1, BET1, CSRNP3, CDCP1, YPEL5,
SCN2A, KREMEN2, PDE4A, EDN1, RPS6KA6, PID1, CAV1, TIMM22, SLC27A3, LINC02210-CRHR1, SIGLEC1, NPTX2, PGP, GPRIN2, ARC, TMEM14A, ACVRL1, TLR3, ZNF821, ZNF688, SYT13, TRPC4, PAX8, G0S2, BMP10,
NOS1AP, UBA7, IGFBP3, IFI44, KCNA1, BEX3, JMJD4, STARD8, KLK14, GPRIN1, ZFP36, IGSF6, MTCH1, ARL3, SLC25A4, CFAP45, VPS35L, TRNAU1AP, CUBN, GPRC5D, BAIAP3, MEF2D, BCAT2, BEX4, ARL15,
NDUFB5, TPM2, SERPINI2, LY6G6C, STXBP1, DNAH3, SCG5, SHB, NDUFAF5, CDC42EP3, BSN, YIF1B, FOXC2, PEX7, KLK15, SH3GL2, PRDM9, ADAM11, TMEM231, QPCTL, MEAK7, KIF3C, PLD3, SEPTIN5, SLC34A1,
RASL11B, GJA1, CYP11B1, ZNF175, IL11, REEP2, RTN2, TPPP3, HOXC5, VIM, TAC4, ARSA, TMSB15C, UBTD1, SPHK2, TRABD, TRIM11, DYNC2H1, MAPK12, ZNF215, COPS5, KHDC1L, RAB36, ACTN3, VASH1,
SLC9A3, PPP2R3A, TSPAN15, GPSM3, RTN3, TMEM8B, GCG, DNAH6, LDAF1, PRRG2, OXCT2, HLX, CDC7, NACAD, ARMCX1, SPMAP2, FRMPD1, IRF9, TRIM21, PTGS2, KCNQ1, ARHGEF9, GAS6, TENT4A, ALDOC,
NCF2, VENTX, CSRP1, RND3, STK38L, ARF3, SNAI2, CYTH4, IFNW1, H2AP, TREX2, BEST2, SFXN3, MMP23B, CCL2, ATP2A3, CHST1, GUCY2F, GNAT2, MAP3K7CL, GPR153, IFT70A, MYLIP, RAPGEF3, WDR19,
FBXL8, OR10H3, SLC49A3, SHISAL1, NECAB2, PNMA3, TRIM62, SLC25A28, ACOT13, KCNE1, DMXL2, TTC23, TCAP, ARMC9, ALX3, TNFRSF13B, KRTAP5-3, GRIK4, NPR1, CACNG3, NOVA2, TXNL1, PPP1R16B, TNFSF12, AMH,
SLC28A1, ARAP3, MSTN, MAPK8IP2, SIGLEC8, PAPSS2, PTP4A3, BBS9, RGS9BP, FGF5, GPR68, PSENEN, PDGFRB, A4GNT, QSOX1, HDAC7, TTLL7, ANKRD6, GABRQ, DNM1, PDCD1LG2, OXT, INA, MYO16, GDAP1L1,
STX4, FAM110D, TIE1, SYNPO, DUSP7, LOC124904395, MPPED1, CUZD1, NVL, CD200R1, TRIM45, CEBPD, RGL2, ARHGEF4, COL1A2, MTMR11, MEF2B, NT5DC3, PAOX, STEAP1B, ARHGAP33, AFAP1, NOTCH4, NDRG4, DCX,
PLAAT1, SLC12A3, GRIK3, GJA5, ACTL6B, JPH3, COL3A1, C3AR1, PFKFB3, KCNJ4, DENND2A, P3H2, TEX11, FXYD6-FXYD2, DNAJA3, GNAO1, KRT3, TGFB1, AQP2, GPR85, SLC22A2, SCN4A, RFX1, TLN2, CHMP2A,
SNAP29, ACE, HESX1, AGAP2, PAIP2B, ADAM8, CELA2A, UBXN1, SH3TC2, SDF2, TLE6, OVOL2, HRH3, CCL8, TMEM184B, TUBA4B, TP73, CLIC5, WDR25, ZC2HC1A, SMUG1, BET1L, GAGE8, DYNLT1, GALNT14,
TNFRSF6B, TRAPPC14, SPINT1, IVNS1ABP, AP3M2, SNN, HTRA1, SLFN12, CRYM, P2RX6, RPF1, WASHC5, SYN1, CRELD1, AHNAK, GNA15, HMG20B, RGS19, OR2H1, OPRL1, INSM1, ENPP4, RHBDL1, CRABP1, TAGLN2,
OR2F1, HEYL, ATP6V1E1, CCDC71, CNNM2, ARHGDIG, H2BC11, CCDC40, TLR1, SPEG, SLC17A3, RMC1, MROH7, FEZF2, DYNC2I1, FAM131A, PLEKHO2, PLCH2, TACR2, RDH5, FRMPD4, ELMO1, BEGAIN, PRAMEF12, LOC107986346,
FOXB1, RAB11FIP5, SIGLEC15, HMX1, COXFA4L2, HDHD5, COTL1, PRSS2, DOT1L, LZTR1, GRM7, HIGD1B, GNAI2, ZNF804A, F12, KCNK3, POU3F3, PAX4, KISS1, LIN37, FGF16, HSD17B1, POPDC3, PAX1, KIF26B,
GFRA4, MYO1F, AGTR2, CHD9NB, NPHP1, POFUT2, GPR25, RHBDF1, MBOAT2, AP3S1, MYCT1, ECM1, SPINK4, TMEM59, KANK3, NPDC1, NEFL, ATOSB, ARHGAP8, SIGLEC5, SHARPIN, CFAP43, PLA2G1B, FGL2, FABP3,
SLC6A5, GJB5, FUT3, ADAM30, RARS1, SDK2, LY6E, HOXD11, PARP6, ENTREP3, CCR1, INSIG1, CA6, GPR173, AMBN, DHX58, DCTN3, B3GNT4, SDCBP, NDOR1, LOC100652777, HHLA1, PCDHA10, APOBEC3G, STIMATE,
UBQLN2, PLXNB3, JAG2, TRPV5, NTNG2, HCN4, MARK1, PELI1, PHF24, CTRC, GDAP2, COLQ, CD40, TMEM143, BMP6, PTGDR2, EFHC2, CD34, THOC6, PLA2G2F, HOOK3, CYB5R5, SULT4A1, ATP8B3, MADD,
CRYGB, CYB5R1, FGF9, HCK, PCDH17, NME3, CDKL1, GRN, VPS16, MAMLD1, EPX, ITGA1, ROGDI, PYCARD, OR7A10, STYXL1, AKIP1, OR10J1, CDH9, IL36R, RAB6B, GPC5, RIMS3, ABHD8, CFAP46,
P2RX2, POLM, NEUROG3, CLCNKB, SEC14L5, NR1H2, FABP6, CLEC10A, DLX4, SCG3, DMPK, GNG3, CTIF, SPINT2, THSD4, PNPLA6, AK5, CHST5, KATNIP, B3GALT4, SLC9A2, NEURL1, ATP6V1H, MAPK7, PRKX,
SCRT1, TEX30, KCNA10, TTI2, CABP2, RND2, ZNF133, OMP, TIMP1, WDR13, SLC30A3, KCTD14, OSBPL2, IMPACT, WT1, PFN2, GUCY1B1, SCNN1D, PTK2B, OLFML2A, SPEF1, TMEM223, ITGAM, MPIG6B, IL12RB1,
LILRB5, PITPNM3, HSPA1B, RXFP3, EHD3, RYR2, TUBAL3, CALM1, SMYD3, CAPN5, SLC6A3, BDKRB1, B4GALNT1, MLLT3, CMC4, CARD14, SOCS2, EEF1AKMT4-ECE2, MIER2, STAU2, ELMO3, ACR, CLDN14, ENAH, WNT11,
DYRK3, SLC7A7, LRRTM4, FRMD1, FJX1, DEFA4, PLEKHH3, REX1BD, CIAO3, PRSS53, CALML3, ULBP2, NR5A2, ADAMDEC1, CCL7, ACKR3, OR3A2, LBX1, PPP1R1A, LYPD1, ZFYVE26, MED9, GHSR, LGALS4, TCEA2,
NYX, AVPR2, HOXD9, ZNF214, TPSD1, SMPDL3B, PAQR5, UTF1, EVI2A, VWA5A, PNLIPRP2, ADGRL4, CCDC181, SCN10A, ADGRB2, ATP10D, AP3B2, NOSIP, CAB39L, TUBA3C, DNASE1L2, PNLIP, FCGR3B, GABRB2, ZSCAN9

Decreased expression (1000):
RPS4Y1, APOH, S100P, APOA2, C5, ITIH2, MRPS2, AHSG, SLC5A6, HMGA2, AGMAT, ALDH1A1, SERPIND1, APOB, AMBP, IL17RB, ADI1, MCM3, ORM2, FBF1, MTPAP, ANKRD17, PLK1, ANAPC1, NNT,
CD99, PROS1, TPX2, PPP2R3C, CEBPA, APOA1, HPD, PCBD1, ASCC3, NFIL3, SEC23A, CCNA2, RPS6KA3, GPC3, WDR43, TLE1, SERPINF1, SERPINC1, NAA35, B4GAT1, CDK4, MBNL3, RBP4, RPIA, ASGR1,
STAM, TXLNA, SEC16A, MCM10, PROM1, APOC3, HSPD1, ASGR2, NCOA4, TEX10, RHOB, CPB2, ACSS3, MATN3, ORM1, SAA4, MTTP, FBXO7, SLC25A2, PYGL, PGC, DDX56, ZBTB24, A2M, NPR2,
TFB1M, PIPOX, SLC27A2, ANP32B, HLF, FXN, POLA1, MGST2, MCM5, NUP210, MCM9, GTPBP8, ASPSCR1, BCLAF1, SLC25A13, EML4, CASC3, ABCG5, CCDC86, CMPK1, ZMYND11, MGA, CNNM3, FASTKD5, NR0B2,
YME1L1, ETFB, HACD3, TF, PPM1H, STX17, SNX5, DNAJC9, CEBPG, IGFBP1, CPNE2, APOC1, CD320, PDSS1, MAP4K4, PMPCA, UBIAD1, SERPINA7, PUM2, SIAH2, WDR33, A1CF, COL9A3, SOAT2, RELN,
SH3D19, BIRC5, IDE, EZH2, CNDP2, CYP1A1, DUSP9, SERPINF2, AKR1D1, ELOVL2, SMC5, DPP3, PHKB, SLC2A8, FOXRED2, APOE, TESC, APOM, AXIN1, PLAGL2, ZCCHC8, ENOPH1, KIF20A, SLC43A1, GUF1,
ATAD2B, QSER1, SERPINA3, F7, METTL8, NUP85, F5, SORD, SHCBP1, DLGAP5, PTCD3, SIRAL2, PEBP1, TTF2, SSUH2, HAPSTR1, MARCHF7, ENDOG, MRPL19, PTER, LARP4, RNASE7, RNASE4, SRPRB, ATXN7,
ALDH18A1, ECHDC1, CSK, RNF144A, IBTK, WDR82, CLPX, CHKA, PARP4, EHBP1, MCCC2, PRL, ATAD2, SULT1A2, GLDC, PYCR1, UTP18, VIL1, ZNF556, TMEM267, TOE1, RIOX2, UTP20, LASP1, HSPA5,
CFI, SESN1, PRC1, ZZZ3, ITIH3, MRPS7, FNBP1, UGGT1, TOP2A, SAE1, MAN2A1, REXO4, HEATR1, PPP1R8, FABP1, ZNF443, GYG2, ENTR1, TRIM26, ABCE1, IARS1, SIRPG, NOLC1, TP53, KIF14,
CA5A, PIP4K2A, KPNA3, DDB1, SETMAR, SUMO4, SCRN1, TMEM185B, TTK, CS, YAP1, CSE1L, SLC30A10, ZNF652, MAPK6, PAICS, REV3L, TRAM2, FAM169A, CHPT1, LRP5, NIP7, C3, CIDEB, ORC6,
CASP7, ABITRAM, GAS2, TMEM214, HACD2, EPB41L2, ERLIN1, SERPINA10, MAK16, AIMP1, COCH, LOC128031832, ALG8, CH25H, PRPSAP1, FGA, CXADR, PDE3B, GDF15, TIMELESS, MXRA8, GINS2, PCK2, QPRT, DHRS2,
UNG, URM1, CEP43, S100B, PRKAB2, ADGRA3, ZBED1, CDR2, UQCR10, VPS54, CSTF3, ZC3H7A, ROCK2, ANGPTL8, SET, GSTT1, NIPSNAP1, TULP4, DHRS11, TGOLN2, PCYT2, SBNO1, POMK, ERBB3, PROSER1,
EIF4E, NME4, MTR, CDCA3, NUP43, GPM6B, HACD1, FAM20B, ARID3A, GCFC2, FLT3, GTPBP6, CYP20A1, NEK3, SRRM1, PISD, SPOUT1, SPTLC1, PLIN2, SLC17A9, RFXAP, GCSH, ODAM, PFAS, ZC3HAV1,
DENND1A, BAZ1A, ABAT, CTCF, PIK3R4, RBM14-RBM4, RFC3, NSMAF, DONSON, UGT2B28, EPRS1, SCCPDH, TCOF1, DHFR, ITGAE, ZNF189, FBXW2, FGG, KIF5B, PHACTR2, ATP6V0E2, NUDT18, EIF3I, POLR3D, RRN3,
MBL2, ABCC2, SLC7A6, GOLGA1, RPP38, DBF4, TMEM97, SNTB1, MAP3K2, MTO1, ZWILCH, ARL5A, CTPS2, SEC61B, SAC3D1, CDK6, AKIRIN1, BLTP3B, SLC22A5, NELFB, RAB33B, HDDC2, PPRC1, GMDS, PECR,
PPM1D, ATP7B, MRPL42, IQGAP2, MZT2B, WAC, HADHA, LYZ, CLCN5, DHCR7, AURKA, LBR, PABPC1, CEP85, HELZ, PRMT1, CAPN7, GTF3C4, LPGAT1, ACY1, CENPA, EIF3B, PRRC2B, KIF1B, TRAF1,
TIMM13, CCDC59, EMC1, ASXL2, MED17, SNRPB, CHMP4B, RMND1, TCERG1, PRKAB1, SLC38A10, ZNF134, FBXO5, ASPM, TLK1, KIF23, SEC31A, VCP, KMT5B, SCFD1, SREK1, CDCA4, NPLOC4, MKI67, CCDC6,
CRYL1, NCAPH, MCM7, PIGB, SNRPA, MTARC1, IPO5, SUV39H1, SRSF3, YTHDF2, GGNBP2, PUS1, PRPF39, SMARCA1, LRRC59, PRMT5, DMAC2L, KIF15, CENPN, URB2, UPF3A, RETSAT, IPO4, PIGZ, SCAF8,
MYLK, EMC8, CCNE1, SPHK1, YIF1A, HSDL2, RPL35, AFG3L2, SIK3, ITCH, CYP27A1, CLN6, SLC25A46, KDM5D, CLDN15, FBXW4, SULT2A1, SLC67A2, SHMT2, CHI3L2, IGSF1, ITGAL, PSMG1, TRMT11, PSPC1,
ERAP2, BIRC2, LAX1, EXOSC8, XPO4, USP36, NINL, TXNDC5, ZNF551, CERS2, CD96, COLGALT2, RPS27, NUP160, SEC24A, SLC41A3, HMGCS1, SLC1A5, SMPD4, PMF1-BGLAP, POLR1A, RBM15, AGXT, MYBL2, SRSF10,
DCAF17, CCNJ, DPM2, TSTD2, TTF1, ZNF761, QTRT2, RHBG, SLC25A38, GAA, PCYOX1, RCBTB1, MRPL12, EEIG1, DOLK, ZNF587B, CKAP2, CHD1, WAPL, RGN, AK4, SETX, BRD3, COASY, CDC6,
PPFIA1, SEPTIN9, CCNT2, ATP5MC1, VWA8, ZBTB35, IL6ST, ZNF518A, CNOT9, OGFOD3, MBIP, NUP98, ARGLU1, AZIN2, USP8, PPIG, ZHX2, ASXL1, HMMR, LRPPRC, HEATR3, AP5S1, CD2, RBM28, GTPBP4,
ASF1B, FGL1, GATA4, LLGL2, NOL11, DDX3Y, CD3D, PSMA3, PDLIM1, PSAT1, RPS15A, VTN, BRCA1, ISCA1, PHF10, NUDT15, SHTN1, ABCB7, DOLPP1, CNOT1, ZNF813, SETD5, CLDN1, SSR1, SLC25A10,
ALDH5A1, ZNF10, GSTM5, BCAS3, ZBTB39, SOAT1, ZAP70, DCAF11, ZNF106, COBL, IQCB1, RSAD1, SEC13, TIPIN, CHL1, ACADS, IRX4, TM4SF5, DHTKD1, PDHA1, ANKFY1, FBXL4, PNN, TBP, SLC25A40,
FER, TSPAN6, PICALM, MEX3C, FGB, MAPKAP1, RFX7, SMN2, LOC112694756, C4BPB, LANCL2, DCP2, SPTAN1, ANP32E, ACOX1, UXT, GPATCH8, DNAJC15, SLC2A9, FASN, DCLRE1C, SEC61A1, CAPNS1, HSD17B10, IGF2,
INTS6, KPNA2, USP13, FEN1, MAP3K4, HSPE1, RPL36A, BZW1, GAPVD1, SERINC1, HERPUD1, DKK1, GSPT1, YRDC, TOR1AIP1, SRMS, DUS1L, ERP29, NAA15, CARS2, RDX, NHERF1, KAT5, INPP5F, SERINC5,
AUNIP, B4GALT4, FOXM1, APPL2, CCL16, PRP4K, FDFT1, CAPZB, DAZAP1, SLC35D2, RXRA, PHF11, BRIP1, MAP3K1, POLE3, TBC1D5, AGPAT5, RHOBTB3, HP1BP3, BRCC3, MRS2, ECI2, RAB4A, TMEM135, DCTD,
RBM7, RPL18, KAT7, UQCRC2, LRIG3, ABCC6, RPN2, TUBGCP4, FANCC, AATF, EIF5B, XPO1, PPP6C, LIPC, CDK19, AUH, MLLT10, PDF, SLC31A1, TRAPPC2L, DCBLD2, SLC19A1, ENTPD6, USP24, ZFP30,
UBP1, MAPK1, TRAF3IP3, HSD17B12, CAND1, GJB1, LCAT, TENT5A, TRIP13, CTPS1, MICU2, UBA2, AGO2, ACTG1, RREB1, SRP72, COMMD3-BMI1, ALDH1A2, EIF5, MAP2K4, LAIR2, GFPT1, CYBA, TOP2B, SEPHS1,
NCAPG2, UBB, ITK, TGFBR3, ACKR1, AP5M1, RAP1GAP, PLAC8, SUZ12, CRLF1, SUPT16H, COX5A, RACGAP1, NAAA, TACC3, SETD2, NCOA3, ZFR, EIF1AY, RBM4, MAGED1, STOM, TMT1A, JADE1, COA4,
WDR12, PPP4R3A, NUCKS1, RPS6KB1, MYO5C, CHD1L, ZBTB20, CYP24A1, CLPB, YTHDC1, UBE4B, DNMT3B, BCL7B, PAH, ATG9A, PALS1, ABCB4, ZNF266, CYB5R3, LIN7C, SPC25, ELOVL6, KRR1, GK, USP11,
RPS5, RBBP4, ESF1, CDK7, PDIA5, PLOD1, RPS12, MRPL3, ZBTB11, CCR7, SLC19A2, ERCC6L, ARL6IP1, NT5C2, MZT2A, LIME1, GLUL, PLPBP, GRSF1, OCRL, HNRNPK, ABTB2, SRSF2, RFWD3, SDAD1,
HMGB1, ZNF318, CNPY2, SARS2, NUP54, DCTN5, TJP2, ZNF593, OXSR1, RANBP2, IGF2R, POLDIP2, FCHSD2, SLC27A5, MEMO1, MSH3, SRPK1, SLC3A2, USP21, PRPF19, POLR2D, IST1, E2F6, ANKRD40, UTRN,
POLK, ELAVL1, SMARCD2, CTSH, TAF11, CDC73, SLC2A4RG, CCNB2, BDH1, PHF2, DDX54, JMJD1C, RPL27A, CCNB1, TMED7, CRY1, PRPF8, PDS5B, TRIM24, SLC2A2, TGFBR2, ATMIN, TRIM28, CLOCK, SFMBT1,
PSMD5, LCMT2, SMARCA5, PHB2, ELOF1, POTEF, ABT1, BLM, DTL, DLK1, SPTBN1, RBBP6, NMD3, NOP14, DKC1, CBLL1, GTF3C3, ASB9, FNBP4, FUBP3, TSR1, LRCH3, EPCAM, RPS26, CKS2,
PTPRG, DDX5, IVD, CDC20, RBM3, P4HB, NUBPL, RPS3A, FABP5, SP2, FRS2, COQ2, SMYD5, ZFX, NOC3L, PIP5K1B, NUBP2, CHCHD3, TRIP12, ABCG2, TCAF1, ANKRD11, CRTC3, APOC2, KIF18A,
ERC1, RHOH, RPL3, PCBP4, MKLN1, CHURC1-FNTB, CHFR, TBC1D4, NACC2, SUMO2, TM9SF1, CASZ1, ESD, NDUFAF4, RBM38, RIOK2, ZNF672, ALDH4A1, CTAGE8, HGD, GOLPH3, PPP2R2A, PHGDH, SLC6A14, TOR1AIP2,
U2SURP, DLAT, RPL6, LDLRAP1, PEG3, PNPO, CREB1, TIA1, SELL, KIF4A, CENPC, CPED1, APLP2, GTSE1, EPB41L4B, NUP188, OSBPL11, TFDP1, RABEPK, ESRP2, ELF2, ANG, ATP5F1B, CARMIL1, KLHL27,
USP7, MCRS1, C1GALT1, SIGMAR1, CPSF6, GCLC, AKAP1, CARHSP1, PAXBP1, MPC1, SMG8, WDR1, ATIC, LIPT1, KRCC1, BRD7, MRPL23, NSMCE4A, HDHD3, SCD, RGPD2, RPS27A, SPRING1, CAMKMT, THUMPD1,
HKDC1, CDC27, SACS, PROX1, UQCC1, CAVIN2, NUP93, TMX1, DDHD2, PGM1, ZBTB32, ABCB6, SMCHD1, LRRC37A3, NR1I2, GART, RPL30, TRIM25, PSMD1, ABHD17B, FASTKD2, GRID1, ITGB5, GEMIN2, JPT2
